# CPC009 PC3 6H-gatifloxacin-10.0

Organism: Homo sapiens
Source: Enrichr library LINCS L1000 Chem Pert
Set type: genes differentially expressed after treatment with a drug or compound
Resource: https://clue.io/

Up-regulated or higher (25):
LAPTM4A, UCP3, YME1L1, TXNRD1, HLA-DRA, IGHMBP2, ENDOU, CLCNKB, TMEM230, CAPG, ZNF783, NCAPD2, MYCBP, PGGT1B, GOLT1B, ENPP1, TAF4, IL16, ATN1, PTPN21, CHAC1, CDC14B, ZNHIT2, PRDM16, GCLC

Down-regulated or lower (2):
NTRK2, ASGR2
